CPC013 A549 24H-hy-10181-10.0
Homo sapiens, Enrichr library LINCS L1000 Chem Pert

Set type: genes differentially expressed after treatment with a drug or compound
Resource: https://clue.io/

Up-regulated or higher (108):
AAK1, ABI2, ACTB, ACTL7A, ADAM23, AICDA, AKAP13, AKT3, ALDH4A1, ALDH9A1, ALDOA, ANAPC5, AP3S2, APOC1, ARHGAP32, ARHGAP33, ASCL1, ASMT, ATP5PF, AUP1, B9D2, BBIP1, BCAR3, BMP7, BTF3P11,
CASKIN2, CASP10, CASP6, CAV2, CBLL1, CCHCR1, CCT8L2, CDC14A, CENPN, CEP72, CHKB, CHRDL1, CLASP2, CLEC1B, CLOCK, CSGALNACT2, CYP1A2, DIAPH1, DIMT1, DNAJC6, DNTTIP2, DSG2, DTL, DYNC1LI2, EDA2R,
EIF4B, ELP4, EPHB2, FAM184A, FASTKD1, FASTKD2, FBLN1, FBXO24, FRS2, GART, GNB5, GNG5, GPR161, HBB, HBS1L, HDLBP, HNRNPA3, HUS1, IL16, ITSN1, KAT8, KBTBD11, KCND3, KIF15, KLF3-AS1,
LOC100170939, MAPKBP1, METTL4, MSH6, MYBL2, NAXD, NNT, NOC2L, NOS3, NOTCH1, NPEPL1, NPRL3, NPY6RP, NR0B1, NR0B2, PKLR, PKP3, PROS1, PTGDR, PTMA, RAB5C, REEP4, RETREG2, RPA1, RPAP1,
RREB1, STX1A, TDRD3, UBE3C, ULK2, USP14, WASHC3, ZNF669

Down-regulated or lower (38):
AAGAB, ACOX1, ADCK2, AGL, AKIRIN2-AS1, AKR1A1, ATXN2L, AURKA, BAZ2A, BBX, BCLAF1, BEST2, CD44, CDK10, CEP85, CHRNA4, CYP51A1, DNPH1, ECEL1, EGF, EPHA3, FAM149B1, GRTP1, H3C11, KLK13,
NOP14-AS1, NPC1, NR3C1, NR3C2, PIGB, PXN, SH3BP5, SLC5A6, TSPAN4, ZSCAN12, ZSCAN16, ZYX, ZZEF1
